Gene set: CPC006 A375 6H-BRD-K94325918-10.0
Species: Homo sapiens
Database: Enrichr library LINCS L1000 Chem Pert
Set type: genes differentially expressed after treatment with a drug or compound
Resource: https://clue.io/

Up-regulated or higher (32):
ADCY2, ADH5, AP2S1, APEH, ARHGEF3, ASB4, BCLAF1, C2CD5, CARMIL1, CCR9, CDHR1, CLDN7, CTF1, EPOR, ERLIN1, FBXL12, FBXO9, GRID2, GYS1, HLF, JPT2, KIF5C, MNAT1, NR0B1, NR0B2,
PTK2B, SLC27A3, SYNGR3, TRIM13, UBE2C, UBQLN2, UTP14A

Down-regulated or lower (13):
MELK ZNF83 ZNF862 ZSCAN2 CAPN9 CDC14B IMPG1 ZSCAN18 ZNF821 TMEM230 IGF1R ENPP1 CALM1
